Gene list: CPC017 SKB 24H-ryuvidine-10.0
Species: Homo sapiens
Database: Enrichr library LINCS L1000 Chem Pert
Set type: genes differentially expressed after treatment with a drug or compound
Resource: https://clue.io/

Up-regulated or higher (86):
- SRC (SRC proto-oncogene, non-receptor tyrosine kinase)
- CRHR2 (corticotropin releasing hormone receptor 2)
- HBB (hemoglobin subunit beta)
- CACNA1I (calcium voltage-gated channel subunit alpha1 I)
- CA14 (carbonic anhydrase 14)
- SLC29A1 (solute carrier family 29 member 1 (Augustine blood group))
- DTNA (dystrobrevin alpha)
- COLEC12 (collectin subfamily member 12)
- ZNF79 (zinc finger protein 79)
- EIF2B3 (eukaryotic translation initiation factor 2B subunit gamma)
- ATP5PF (ATP synthase peripheral stalk subunit F6)
- NPEPL1 (aminopeptidase like 1)
- EPS8L2 (EPS8 signaling adaptor L2)
- RFX1 (regulatory factor X1)
- EDA (ectodysplasin A)
- BNC2 (basonuclin zinc finger protein 2)
- NRG1 (neuregulin 1)
- PRY (PTPN13 like Y-linked)
- EIF5A (eukaryotic translation initiation factor 5A)
- PLSCR2 (phospholipid scramblase 2)
- HAVCR1 (hepatitis A virus cellular receptor 1)
- CD27 (CD27 molecule)
- RIMS2 (regulating synaptic membrane exocytosis 2)
- SSTR3 (somatostatin receptor 3)
- CDKL5 (cyclin dependent kinase like 5)
- GNL3L (G protein nucleolar 3 like)
- SRPK3 (SRSF protein kinase 3)
- APBB2 (amyloid beta precursor protein binding family B member 2)
- SERPINB3 (serpin family B member 3)
- EN1 (engrailed homeobox 1)
- LIMCH1 (LIM and calponin homology domains 1)
- SPINK2 (serine peptidase inhibitor Kazal type 2)
- DEFB1 (defensin beta 1)
- HPGD (15-hydroxyprostaglandin dehydrogenase)
- ODAD2 (outer dynein arm docking complex subunit 2)
- NOL7 (nucleolar protein 7)
- FAM149B1 (family with sequence similarity 149 member B1)
- KHDRBS3 (KH RNA binding domain containing, signal transduction associated 3)
- RPA1 (replication protein A1)
- HSP90B1 (heat shock protein 90 beta family member 1)
- POLR3F (RNA polymerase III subunit F)
- BAD (BCL2 associated agonist of cell death)
- INHBE (inhibin subunit beta E)
- DICER1 (dicer 1, ribonuclease III)
- ITIH4 (inter-alpha-trypsin inhibitor heavy chain 4)
- MROH9 (maestro heat like repeat family member 9)
- ZWILCH (zwilch kinetochore protein)
- TCP10L3 (t-complex 10 like 3 (pseudogene))
- SLC38A6 (solute carrier family 38 member 6)
- ITIH3 (inter-alpha-trypsin inhibitor heavy chain 3)
- RREB1 (ras responsive element binding protein 1)
- ATP6V0A4 (ATPase H+ transporting V0 subunit a4)
- C10orf95 (chromosome 10 open reading frame 95)
- AXIN1 (axin 1)
- AKT3 (AKT serine/threonine kinase 3)
- REEP4 (receptor accessory protein 4)
- PATJ (PATJ crumbs cell polarity complex component)
- GAPVD1 (GTPase activating protein and VPS9 domains 1)
- NPAS1 (neuronal PAS domain protein 1)
- SOX11 (SRY-box transcription factor 11)
- PLXNB1 (plexin B1)
- NQO2 (N-ribosyldihydronicotinamide:quinone dehydrogenase 2)
- CYFIP2 (cytoplasmic FMR1 interacting protein 2)
- NPY4R (neuropeptide Y receptor Y4)
- PLP1 (proteolipid protein 1)
- SOD2 (superoxide dismutase 2)
- PKLR (pyruvate kinase L/R)
- GCAT (glycine C-acetyltransferase)
- PODXL (podocalyxin like)
- ARHGAP33 (Rho GTPase activating protein 33)
- DNAH9 (dynein axonemal heavy chain 9)
- KAT7 (lysine acetyltransferase 7)
- SLC30A10 (solute carrier family 30 member 10)
- PRX (periaxin)
- BCAR3 (BCAR3 adaptor protein, NSP family member)
- ENG (endoglin)
- SNAPC3 (small nuclear RNA activating complex polypeptide 3)
- DNAH3 (dynein axonemal heavy chain 3)
- HOXC13 (homeobox C13)
- WSB1 (WD repeat and SOCS box containing 1)
- NUCB2 (nucleobindin 2)
- ADCK2 (aarF domain containing kinase 2)
- TPI1 (triosephosphate isomerase 1)
- GAS2 (growth arrest specific 2)
- EIF4ENIF1 (eukaryotic translation initiation factor 4E nuclear import factor 1)
- SLC38A7 (solute carrier family 38 member 7)

Down-regulated or lower (128):
- ATXN7L1 (ataxin 7 like 1)
- ZNF10 (zinc finger protein 10)
- CHRNB1 (cholinergic receptor nicotinic beta 1 subunit)
- ACOX1 (acyl-CoA oxidase 1)
- DNAJC6 (DnaJ heat shock protein family (Hsp40) member C6)
- CPOX (coproporphyrinogen oxidase)
- PCLAF (PCNA clamp associated factor)
- CERS4 (ceramide synthase 4)
- NRF1 (nuclear respiratory factor 1)
- CASP2 (caspase 2)
- DNMT1 (DNA methyltransferase 1)
- DLEC1 (DLEC1 cilia and flagella associated protein)
- BFAR (bifunctional apoptosis regulator)
- PTGDR (prostaglandin D2 receptor)
- PLA2G4A (phospholipase A2 group IVA)
- GHSR (growth hormone secretagogue receptor)
- IGHM (immunoglobulin heavy constant mu)
- LAMB4 (laminin subunit beta 4)
- FDFT1 (farnesyl-diphosphate farnesyltransferase 1)
- GALNT1 (polypeptide N-acetylgalactosaminyltransferase 1)
- CCL5 (C-C motif chemokine ligand 5)
- EPS8L3 (EPS8 signaling adaptor L3)
- CAPZB (capping actin protein of muscle Z-line subunit beta)
- RARB (retinoic acid receptor beta)
- SSBP2 (single stranded DNA binding protein 2)
- HMOX2 (heme oxygenase 2)
- ADSS2 (adenylosuccinate synthase 2)
- RBM15B (RNA binding motif protein 15B)
- PLEKHJ1 (pleckstrin homology domain containing J1)
- CDC14A (cell division cycle 14A)
- CCKBR (cholecystokinin B receptor)
- ABCF3 (ATP binding cassette subfamily F member 3)
- NTRK2 (neurotrophic receptor tyrosine kinase 2)
- SFRP1 (secreted frizzled related protein 1)
- CHMP4A (charged multivesicular body protein 4A)
- GLI2 (GLI family zinc finger 2)
- TEAD3 (TEA domain transcription factor 3)
- FMO2 (flavin containing dimethylaniline monoxygenase 2)
- LINC00588 (long independently transcribed non-coding RNA 588)
- HCG4 (HLA complex group 4)
- CCDC22 (CCC complex scaffolding subunit CCDC22)
- SGF29 (SAGA complex associated factor 29)
- CHRNG (cholinergic receptor nicotinic gamma subunit)
- APOOL (apolipoprotein O like)
- ACAP1 (ArfGAP with coiled-coil, ankyrin repeat and PH domains 1)
- PLK1 (polo like kinase 1)
- LAMA3 (laminin subunit alpha 3)
- USP1 (ubiquitin specific peptidase 1)
- CSTF2 (cleavage stimulation factor subunit 2)
- ETV2 (ETS variant transcription factor 2)
- HNRNPH2 (heterogeneous nuclear ribonucleoprotein H2)
- RBM6 (RNA binding motif protein 6)
- DNAJC2 (DnaJ heat shock protein family (Hsp40) member C2)
- NPRL3 (NPR3 like, GATOR1 complex subunit)
- HLTF (helicase like transcription factor)
- HADHA (hydroxyacyl-CoA dehydrogenase trifunctional multienzyme complex subunit alpha)
- DDX31 (DEAD-box helicase 31)
- EPB41L3 (erythrocyte membrane protein band 4.1 like 3)
- ACTG1 (actin gamma 1)
- CORT (cortistatin)
- PSMD4 (proteasome 26S subunit ubiquitin receptor, non-ATPase 4)
- KBTBD2 (kelch repeat and BTB domain containing 2)
- CRYZ (crystallin zeta)
- COPS8 (COP9 signalosome subunit 8)
- NUP133 (nucleoporin 133)
- FSTL3 (follistatin like 3)
- CPNE6 (copine 6)
- CREB3L1 (cAMP responsive element binding protein 3 like 1)
- LSM14A (LSM14A mRNA processing body assembly factor)
- BRD4 (bromodomain containing 4)
- BMP7 (bone morphogenetic protein 7)
- DDX27 (DEAD-box helicase 27)
- DYNLL1 (dynein light chain LC8-type 1)
- TOX4 (TOX high mobility group box family member 4)
- CPS1-IT1 (CPS1 intronic transcript 1)
- DYRK2 (dual specificity tyrosine phosphorylation regulated kinase 2)
- HK1 (hexokinase 1)
- ZNF768 (zinc finger protein 768)
- ALDH7A1 (aldehyde dehydrogenase 7 family member A1)
- CRLF3 (cytokine receptor like factor 3)
- FAM234B (family with sequence similarity 234 member B)
- PMP22 (peripheral myelin protein 22)
- ARF4 (ARF GTPase 4)
- KRIT1 (KRIT1 ankyrin repeat containing)
- POLB (DNA polymerase beta)
- CPS1 (carbamoyl-phosphate synthase 1)
- H2BC8 (H2B clustered histone 8)
- ATG9A (autophagy related 9A)
- BLVRA (biliverdin reductase A)
- ABCC6 (ATP binding cassette subfamily C member 6)
- PRB1 (proline rich protein BstNI subfamily 1)
- MICALL1 (MICAL like 1)
- ASGR2 (asialoglycoprotein receptor 2)
- IKBKE (inhibitor of nuclear factor kappa B kinase subunit epsilon)
- ATP6V1C1 (ATPase H+ transporting V1 subunit C1)
- FBXO9 (F-box protein 9)
- CCDC106 (coiled-coil domain containing 106)
- CCHCR1 (coiled-coil alpha-helical rod protein 1)
- MTCL1 (microtubule crosslinking factor 1)
- BCL10 (BCL10 immune signaling adaptor)
- CCND1 (cyclin D1)
- ACAN (aggrecan)
- CASP5 (caspase 5)
- ACAT2 (acetyl-CoA acetyltransferase 2)
- ARRB2 (arrestin beta 2)
- ALOX5AP (arachidonate 5-lipoxygenase activating protein)
- EIF3D (eukaryotic translation initiation factor 3 subunit D)
- MAPKBP1 (mitogen-activated protein kinase binding protein 1)
- BMP3 (bone morphogenetic protein 3)
- GNPAT (glyceronephosphate O-acyltransferase)
- DBP (D-box binding PAR bZIP transcription factor)
- HEPH (hephaestin)
- GJB3 (gap junction protein beta 3)
- APOC4 (apolipoprotein C4)
- NPBWR2 (neuropeptides B and W receptor 2)
- CLEC11A (C-type lectin domain containing 11A)
- AGPAT1 (1-acylglycerol-3-phosphate O-acyltransferase 1)
- GABRG2 (gamma-aminobutyric acid type A receptor subunit gamma2)
- HMBS (hydroxymethylbilane synthase)
- CD33 (CD33 molecule)
- FOSL2 (FOS like 2, AP-1 transcription factor subunit)
- CALCB (calcitonin related polypeptide beta)
- ATP9A (ATPase phospholipid transporting 9A)
- ARPC4 (actin related protein 2/3 complex subunit 4)
- PMM2 (phosphomannomutase 2)
- DDX19A (DEAD-box helicase 19A)
- BIRC2 (baculoviral IAP repeat containing 2)
- ADAM17 (ADAM metallopeptidase domain 17)
